Gene set: AB-71-NB55_0.01uM
Species: Homo sapiens
Database: Harmonizome dataset NIBR DRUG-seq U2OS MoA Box Gene Expression Profiles
Description: Dose=0.01uM, 4-[4-(4-Fluoro-phenyl)-5-pyridin-4-yl-oxazol-2-yl]-1-methyl-piperidin-4-ol, TNF-alpha Release Inhibitors;p38 MAPK Inhibitors targeting MAPK14 (Novartis, 9819930)
Link: https://pubchem.ncbi.nlm.nih.gov/compound/9819930
Set type: drug perturbation
Association: gene-drug perturbation associations by differential expression of gene following drug perturbation
Measurement: gene expression by RNA-seq

Increased expression (8):
- BUD31 (BUD31 spliceosome associated protein)
- PXDNL (peroxidasin like)
- UBC (ubiquitin C)
- RPS5 (ribosomal protein S5)
- PPDPF (pancreatic progenitor cell differentiation and proliferation factor)
- PGP (phosphoglycolate phosphatase)
- RPS27 (ribosomal protein S27)
- MYL12B (myosin light chain 12B)

Decreased expression (7):
ZMIZ2, AP1S2, SLC2A3, HDAC8, LIN9, MYO5A, SYNGR3
